# SLCO2B1

Organism: Homo sapiens
Source: Enrichr library LINCS L1000 CRISPR KO Consensus Sigs
Set type: genes differentially expressed after knockdown, knockout, mutation or overexpression of the named gene
Resource: https://maayanlab.cloud/sigcom-lincs/#/Download

Up-regulated or higher (249):
PIP5K1B, HBD, CLTA, LSM5, ISG15, MYH10, FPR1, PLAAT4, DDB2, CCR2, PAFAH1B3, DYNLT1, HBB, ADA2, ADGRG6, C4BPA, NARF, FECH, ADORA3, TUBA4A, ADI1, CXCL11, SNRNP25, HLA-DQA1, DEPP1,
ESR1, RCN1, TRIM28, IFI30, C1QB, CFH, TNIP1, IL15, ATP8B1, AGRN, PRDX4, CASP10, CHST15, CD46, FCGR2B, BPGM, LPAR6, IL2RG, HCLS1, LAPTM4B, ELF3, PYCARD, IGFBP1, KCTD12, GCAT,
TNFRSF25, IFITM2, IFITM1, MT1E, UQCRQ, RHOB, CTDSP1, RBX1, FXYD2, DAPK1, ABCG2, LGALS1, COL11A1, ASGR2, NDUFB1, EFNA1, NAT1, COXFA4, TNFSF13, SIVA1, STUB1, RCBTB2, CYTIP, DEFB1, TMEM14B,
ACAT2, ARHGDIB, SELENBP1, IGFBP2, ELOB, GPX2, NRIP3, SLC47A1, PDZK1IP1, CIB1, MT1HL1, CLU, SULF1, EVI2A, CCDC85B, SERPINB6, GPX3, PSME1, CYBA, XPO7, GRWD1, STAB1, CASP1, DTYMK, CD3D,
IFIT3, CD93, ZNF217, ETV5, SDC1, LIG1, RB1, SLA, UROD, MT1G, PXMP2, TNFSF10, AGTR1, CCR5, IL32, C1QA, CYBB, FCGR2C, MT1H, TMEM160, TFR2, BST2, ARHGEF10, CP, ECHS1,
FCGBP, OGFOD3, LGALS3BP, RPS5, HOXB2, GPX1, GRP, TCN1, DHCR24, PLAC8, CD48, APOC1, SLC6A3, CFB, NQO2, GALNT6, AIF1, E2F2, SCO2, VKORC1, MFNG, MZB1, ALOX5, DCXR, BLVRB,
SLC38A10, APOL3, CFHR4, MECOM, VSIG4, TXNDC9, DIPK1A, CSF2RB, ZNF160, UBB, RABAC1, MIF, MICB, SULT1A1, LSM1, CTSS, GAS6, MAST4, MZT2A, KLF1, PIH1D1, GCLM, C3, TNS1, NUP93,
BGN, CDS2, JAG2, LCN2, ARHGEF28, CISH, ISYNA1, ABHD4, PXDN, P4HB, CD300A, PKP4, ITGA4, NME4, MSRB1, ARG2, CXCL10, SF3B5, THBS1, LAGE3, ADAP2, FXYD5, TAL1, PQBP1, POLR2F,
CD53, SMAD7, TSPO, RPS27L, SELENOW, CD2, RBM3, GPX4, MS4A4A, CD86, EIF3K, TSPAN12, SAMSN1, UQCR11, SHMT1, ELK3, SELPLG, EMP3, JCHAIN, SAR1B, TRIM22, VNN1, LY96, BAD, FCGR2A,
RPS17, PCNA, PRG2, ICAM2, GPR65, DPYD, ST6GAL1, MCAM, MAL, GBP1, LST1, GIMAP4, JPT1, PCLAF, NNMT, GIMAP6, GUK1, IFI44, TBCD, BMX, SRGN, NME3, CEMIP, CXCL9

Down-regulated or lower (243):
EGR1, SPRR1B, PPP1R13B, LPXN, GATM, ANKRD10, DBF4, EPB41L4B, CDH3, KCNN2, SCARB2, ZNF281, TMEM268, ACTN2, EGR2, COL6A3, MAF, PKP1, SOBP, SLN, LRRC1, COL6A1, EFNB2, TPBG, RHOBTB3,
KLF5, IGF2BP3, ATF3, CDS1, AMMECR1, TPSAB1, P2RY14, ZNF165, DNAJC3, TSC22D1, GPM6B, EGFL6, TNNC1, SLC38A1, TTN, SPRR2B, SFTPC, MAPK6, SH3BGR, RUBCNL, PDIA3, KLHL24, KLF9, PDAP1, GPNMB,
RSRC2, LY6D, TP63, FMO1, SELENOP, CD36, RCAN1, PEG3, ANK2, RIPK2, WIF1, NGLY1, SINHCAF, NPTN, CST6, GPC3, PDE4DIP, TBX3, ITPKB, BIK, KYNU, DDX10, G6PD, USP13, NTRK2,
PPM1H, CPE, PPIC, G0S2, COL6A2, SERPINB5, GSK3B, PKIA, GNA13, YWHAZ, CHRDL1, KRT19, RFC5, YBX3, SDCBP, TMEM158, CEBPG, WSB1, MLF1, SCG5, RNF146, EREG, TCTA, ETS1, DLG1,
CDH1, DST, FEM1C, WSB2, CDC42SE1, NFKBIE, KRT6B, GPR87, FMOD, TPSB2, TPD52L1, GALNT7, STC2, SPIB, PTN, CXCL3, TMPRSS11E, HOPX, NEBL, MYBPC1, PMP22, NBPF10, CADM1, PFKP, SPRR3,
RAD23B, DSC2, ZNF589, OPHN1, PCP4, LEF1, HNRNPA0, PAX5, IRS2, MYL1, CDC20, KLF4, AUTS2, WASL, CHI3L1, TACSTD2, TLE4, FGF13, IL17RB, TNNC2, EGR3, SMPX, SMAD5, FABP4, MAP7,
PDZRN3, TPD52, GLUL, PIK3R1, EMP1, CHGB, GOLIM4, LMO4, PRR7, NCOA1, HSPH1, ALDH1A3, SRD5A1, TBC1D31, ITPR1, MTCL1, SERPINI1, PTGER4, SPATS2L, NPM1, GAL, PFN2, KRT6A, SCG2, DLK1,
ALDH5A1, CRABP1, PRKCB, ESRP1, OGN, MAP1LC3B, TOX, SCGB1D2, HPGD, SCAMP1, GNAS, SPRY2, COQ8A, GALNT12, LYST, TPM3, MB, RSRC1, TNNI2, MYH2, CSRP3, SPINK5, PDK3, POSTN, FOXC1,
KRR1, CD83, U2AF1, ARHGAP44, XYLT1, TENT5A, ATP6V1C1, PTER, TCF4, ACTA1, CAPN6, PERP, MYOT, RC3H2, LTF, NAA15, CEP350, DUSP2, PDP1, TAF15, RRAGD, SLC1A3, CYB5R2, KLHL41, CPA3,
CACNA1A, TNFAIP6, SLC16A6, CKM, KRT16, FABP7, MYL2, UPF2, ATP8A1, DRC9, PSMD6, STK26, GSN, HIRA, COBL, REL, DSP, IL1RN
